Organism: Homo sapiens
Source: Enrichr library LINCS L1000 Chem Pert Consensus Sigs
Set type: genes differentially expressed after treatment with a drug or compound
Resource: https://maayanlab.cloud/sigcom-lincs/#/Download

Up-regulated or higher (245):
PAPPA, SLC2A3, CNIH3, NPDC1, SLC7A11, ARMCX6, CXCL3, PCCA, TNFAIP6, KLF10, PHGDH, ANXA1, ASCL1, LHFPL6, TGIF1, MBP, EIF2S3, CHI3L1, TUBB2A, DPH5, ZC3H12A, CDH3, LCN2, RBM47, POPDC3,
SEL1L3, PPOX, PRUNE2, RCAN1, ZFP36L2, EIF4EBP1, TXNDC9, DRC9, KLF9, PDP1, LTF, TCFL5, SERPINB3, CXCL12, HSPA8, KLHDC2, PLPP3, CEBPG, CHAC1, CXCL6, FMO2, RABGAP1, SKAP2, UGCG, ALDH2,
MYB, VWA5A, SPINK2, APOD, ANK2, DNMT3B, ADD3, BCAS3, SCYL3, PFN2, KCNJ16, MAP7, KRCC1, CLDN10, LDB2, PTER, MTHFD2, KRT19, ID1, GSE1, SPRY2, ALDH3A1, EHF, LEFTY1, STEAP1,
TIMP4, BIN1, FOXC1, ALDH1A1, ZEB1, JAM2, YTHDF1, NEBL, RRAGD, PRKACB, PTX3, CXCL8, LMO4, TSPAN8, KANK2, TRIOBP, FASN, LTBP3, TSPYL5, NDRG2, BHLHE40, TFF3, GYPC, ARMCX2, COLGALT2,
AGR2, ECM1, YME1L1, RAB13, CSTB, HDDC2, CRISPLD2, CASP2, DLG5, TBC1D16, TFF1, LY6D, UCHL1, PERP, VPREB3, RASGRP1, CDKN1B, CDC20, STATH, PTPRK, RPL36, PRPF4, IGFBP6, PROM1, PSAT1,
MMP3, R3HDM2, CFDP1, TCF25, MS4A1, SRPX, VCL, TIMM9, LITAF, CEBPB, AMPD3, FERMT2, SALL1, ITGA6, SLC15A2, TP53, GPC3, CHRDL1, IMPDH2, RIPK2, CXCL5, G0S2, PDZK1IP1, AGA, ALDH5A1,
RPS4Y1, CLU, RNASET2, SERPINB4, S100A12, BBX, CH25H, CIRBP, MAP1LC3B, PIP5K1B, PCDH9, NT5E, SLC7A1, PRR4, RBM3, DAXX, SAV1, GLDC, BCL2A1, ENPP1, DNAJC10, ARMCX3, GALNT12, BHLHE41, PRKD3,
SPARCL1, TMEM231, GDI2, RCN1, CCT6B, BTG1, ADAM28, ADGRG2, PTPRZ1, CXCL2, CXCL1, DDIT3, CPNE1, ZIC1, ALCAM, PLIN3, GPM6B, SELENOP, DCUN1D4, FABP4, MSL1, CPVL, CD52, HOMER1, CLCN3,
LGALS1, WWOX, ID4, SLC2A10, DKK1, CIAO3, FCGBP, TBX2, ZMIZ1, ATP5MC2, ZYX, KYNU, ARHGEF10, GDF15, CBS, MARCKS, MUC5AC, ZSCAN18, DLK1, S100P, ATF3, ANXA4, ORAI3, FABP7, TRIM38,
COQ8A, NQO1, PCK2, S100A7, ZNF423, GMDS, VWF, FAM107A, COPS7A, ASNS, DNAJB9, SULT1C2, ANXA6, TCN1, MFAP3L, LY75, ADO, DDIT4, GNG7, SLC1A4

Down-regulated or lower (248):
COLEC12, CALD1, NR3C1, COL10A1, AMIGO2, LSM5, KRT7, DTL, ELOC, SPTSSA, ADIPOR2, TKTL1, EPB41L3, COL7A1, PRKCZ, ZNF586, CLEC5A, FN1, EDEM1, TYMS, AAMDC, BST2, MN1, SFN, TGFBI,
ACP5, TENT4A, SOX11, PLEKHM1, HAUS7, GLS, KIF20A, PLXNC1, TRAPPC3, SIGLEC1, SLCO3A1, IL1RAP, REEP1, FNBP1L, MRPS2, CXADR, PSTPIP2, LAMP5, RRBP1, ABCG1, CDKN2A, ZBED2, CEACAM1, NAV2, RAPGEF5,
FILIP1L, IKZF1, TPD52L2, LGR4, FUT1, ADGRL2, ST6GALNAC5, DOCK4, STAP2, PLAAT3, ASPN, PIK3CA, LRRC15, EXT1, MYD88, CD200, ESPL1, TMEM51, OLR1, COL16A1, CCNF, PLXNA2, GNAS, RP2, NSG1,
TNNT1, SLBP, OAS3, PAGE1, S100A10, SAMSN1, P3H2, CTNND1, DPYD, CPM, ANXA3, SULF1, CERS6, EFEMP1, NARS2, SFTPA2, TLR4, KLK5, S100A2, ORC1, MAOA, EGFL6, SLPI, AHNAK2, CDA,
PDZD2, PBX3, SERPINA1, ANPEP, MPPED2, NDUFS6, NIPBL, HSPA6, PCNA, TACSTD2, FLRT3, BTG3, NETO2, COL11A1, DOCK10, LIMCH1, TSPAN7, MEIS2, NELL2, GSTT1, C1QB, PAK1, PRAME, EFNA1, ZEB2,
PIEZO2, HSD17B6, CDC25A, CXCL11, FCGR2A, IFI30, OTULINL, CPB1, ARHGDIB, KRT17, CXCL9, ALOX15B, PRR15L, MFAP1, KLK3, NOP56, LPAR6, PRELID3B, RIN2, NSFL1C, SQOR, ATAD2, CTSZ, BCAR3, FOXF1,
FRMD4B, KIF18B, NXN, SHB, AEBP1, IL17RB, KLK2, AXL, PMEPA1, TLE4, COL5A1, RFTN1, LUM, TIMP3, MAST2, ALOX5, NOTCH1, TK1, CD53, ASS1, DKC1, CST6, MAGEA1, CXCL10, FXYD3,
MT1E, SYBU, STMN1, DOCK9, FXYD5, ATRN, SFTPB, MAF, AOPEP, GATA2, C7, RSF1, GATA6, GABRE, FGD6, CDC45, PLAT, NUSAP1, SLC12A8, DSTN, KRT15, DIAPH1, SDS, GAB2, DUSP7,
CELSR1, FASTKD5, RAB7A, MTUS1, ARNT2, PIN1, HLA-DQA1, SUSD4, DNAJA3, QKI, LDOC1, TM4SF1, PCLAF, MXRA5, COL4A5, DKK3, GBP1, CCP110, PDLIM3, ARPP19, RTN2, RGS2, LMO3, SDC1, EOGT,
CHERP, PDGFC, ANOS1, FEN1, VDR, GNA15, PAEP, INHBA, CSRP1, ABLIM3, SPR, THBS1, GALNT2, LEF1, SERPINA5, PDE10A, L1CAM, RTN1, IGSF3, C3AR1, HSPA1A, TMEM176B, C1QA

Set: Vanoxerine
